Gene set: GSE222758 0 V 2 CLOFAZIMINE HUMAN
Species: Homo sapiens
Database: Enrichr library RummaGEO DrugPerturbations 2025
Study: GSE222758
Set type: genes differentially expressed after treatment with a drug or compound
Resource: https://rummageo.com/

Up-regulated or higher (500):
SLC39A14, MSANTD3, TTC4, TRMU, OLAH, ZBTB38, CEBPB, VMA12, TMEM217, TMX2, SNIP1, WHRN, WAC, PHLDA1, CDYL2, DISP3, KBTBD8, ITLN1, FOXD1, CSDE1, GULP1, TRIB3, NUDT11, PCDH15, MEAK7,
UPP1, VIM, VEGFC, CFAP97D2, RABGEF1, SLC12A8, PPY, GATB, STRIP2, SGK1, MAFF, SPNS1, DYRK3, PDE4DIP, MLLT11, CRYAB, PPP1R10, HGS, TMBIM6, SESN2, TM4SF19, AP5Z1, PRELID3B, ADAMTS1, MCL1,
IL6R, HSPA6, HBS1L, CD300LB, OR8D1, PROP1, ZNF267, NEDD4L, FAM216A, ATOSB, GCLM, RRP12, MAPRE3, GPAT3, NAV3, UBE2K, E2F7, SOAT1, PSMC6, PISD, SLC38A7, MAGOHB, AGFG1, MPRIP, HMOX1,
DAGLB, MUSK, PTPN1, DNAJB1, KRTAP21-2, SMCR8, DCLK1, CHPF2, SMG5, PAFAH1B2, ADPRHL1, ZNF697, NIPAL3, CCL3, DOCK4, SAMD4B, ATP6V1B2, SLC30A6, CYB5R1, UNKL, ITGA5, KCNG1, SOX11, MAP2K1, HECW2,
PLEKHB2, PCSK5, CREM, DEFB103A, RPS6KB1, KCNMA1, MMP12, DCDC2C, ITPRIP, NDRG4, HSPB8, PFN2, PLIN2, MSN, BAG3, DEFB103B, ODAD2, PNLIPRP3, SLC3A2, MMAB, F3, TAS2R45, NRIP3, USP36, TBCC,
L3HYPDH, DUSP7, NSMAF, TACC1, SP140, SPTBN2, CNST, DCTN4, GADD45A, MAFG, FOSL1, PCLO, KLF6, ANTXR2, FST, BCL2A1, UBC, ATG2A, GLIPR1L2, USP29, ANKRD46, SMG8, MIMS1, MXD1, TPRG1L,
PBX3, FFAR3, SPAG9, ANXA1, NRG1, NUDT9, RALYL, DCBLD2, PLEKHM2, PCGF1, WDR35, IGFN1, ESM1, ANKRD1, SPTY2D1, TMEM158, TAS2R43, TBCEL, TMCC3, INSYN2B, SLCO5A1, SPRED3, AIFM2, PSMC2, SPIRE1,
ZNF655, ARL14, SLCO2B1, FMNL1, RBM17, SERP1, SNAP23, PRSS50, RRN3, TMEM38B, HMGA2, TOMM5, CLMP, CAMK2N1, ABHD5, NCEH1, LPXN, DNAJB6, IFRD1, IL31, SDE2, LGR5, BTG1, MYEOV, B4GALT6,
SMAGP, SPINK6, PITHD1, TERF2IP, SMN2, KDM5C, GCNT2, PTPN11, MYH14, CCDC196, VPS37B, FASTKD5, P2RY14, UBE2B, TSLP, CD68, CTTNBP2NL, METTL8, SETD7, DNAJA4, ARID5A, CPEB1, KRTAP10-12, EGR4, PLEKHM1,
OTUD7B, MAP2K3, TEX13C, CCDC174, CSRP3, ITGA6, SCN4A, STAMBPL1, CYP1A1, DLC1, GDF15, OSER1, PMAIP1, ID3, VSIG2, NUDT4, GRAMD1B, BMP6, ZRANB1, ATG14, RNF223, CPED1, LURAP1L, EPS15L1, MMP1,
MYC, SPRING1, SORD, SLC6A8, PSMB7, GALR2, LRRFIP1, CPEB4, GLRX3, RMND5A, ARL5A, SLU7, CD44, AEN, CACUL1, ZSWIM5, CRY2, TCP1, TMOD1, ARPC5L, ASB6, NIPAL4, ACTL7B, RBM19, ALKBH8,
KDSR, RASSF8, MMP3, RMDN3, SLC25A21, GTF2H1, PELO, GOLGA6L2, CEP20, UBQLN1, ZHX3, MTDH, DNTTIP2, SACK1G, METTL2B, SERPINE2, NECAP1, EGR1, POLR1G, YWHAG, GLIPR1, IQGAP2, SRP19, GCNA, H1-3,
BMP2, KIF1A, MRPL32, SMTN, ANKRD42, PCID2, SQSTM1, ABCF2-H2BK1, PHACTR2, DPH1, TM4SF1, DGKG, CLINT1, LARP4, TPD52L2, IL24, GFPT2, SPTLC1, STX3, PSMD11, TRAK2, SH2B3, KIF5B, METAP1, MYH15,
GABRQ, CRY1, CD55, OSGIN2, SEC22B, TNNC1, GALNT6, ATP6V0E1, CORO2B, PPP1R15A, MAST4, MEF2D, EPS8, ENTPD7, FOS, RAB18, JUN, RASA3, ATP6V0D2, SPOCD1, TOX4, ABCG2, SOD2, KCMF1, HDAC9,
RAB29, MAP1LC3B, RAB7A, RGMB, PAQR3, DGKI, HSPA1A, POLR3A, TPM4, KEL, FOSB, DESI2, ZFYVE27, C12orf60, CCDC30, ABL2, KRTAP4-1, WSB2, UBFD1, SLC38A1, SLAIN2, H2AC19, ELL2, DDIT3, TRPM1,
CYLD, NRP1, PSMC4, WFIKKN2, HSPA1B, THEMIS, IL11, GPRC5A, TOMM34, SPINK1, KLHL21, SLC25A25, RIPK2, TNFRSF10B, VPS26C, ADRM1, MTO1, SRXN1, ISM1, PFKFB3, GDAP2, PRR9, PPIF, MKRN3, RELT,
GALNT9, SLC43A3, CXXC1, RND3, GZMB, SH3BP5L, ECPAS, RGS4, FEM1C, C1orf116, CD22, PALM2AKAP2, YOD1, OSGIN1, B3GNT5, PHLDA2, CDC123, HTR3A, SOFU1, GSPT1, SERPINI2, RCAN1, PCYT1A, METTL23, FGF13,
SLTM, AFG1L, SEC23B, SNRPB2, SLC6A4, NOP14, RNF6, RUNX1, MGST1, NUDT21, VEPH1, RRAGC, MYCT1, EPPK1, ITK, FGFR1, FNIP2, MUC16, ZFAND2A, CNTN1, DLGAP3, PRPF4, GK, ACP7, AGO2,
COA8, ARHGAP22, KRR1, PLEKHO1, TRIB1, NDRG1, CISD1, SNCAIP, ARC, SCNN1B, ATF3, ALDH2, ITGB3, PSMD2, CASP4, SLC2A3, FYRD1, TVP23B, GMNN, SLAMF7, PKIA, NPLOC4, TMC7, ZFP69B, SPATS2L,
ABHD2, FKBP15, EMG1, EIF1B, DUSP12, PHF24, ERRFI1, LONP1, SLC6A17, PAEP, GARS1, FLNC, NPC1, G0S2, PDZD9, FAM53C, LRRTM1, KDM4F, TRIML2, MAEA, RTN4, USP12, STX12, ABCC9, SPOCK1

Down-regulated or lower (812):
PAPPA NCAM2 SH3BP4 GPR45 TMEM63C SCN2A NUP210 KSR1 PPP6R2 SIDT2 ARHGEF40 PLEKHH1 GLP2R BICDL1 ZSCAN18 EHD3 COL16A1 PLEKHG3 ATP8B1 CHD4 UNK MFNG PTP4A3 NDN NEURL1B
HIGD1C OSBPL5 APAF1 TMEM255B ITGB5 TMC6 ATP7A LOXL2 C1D ITGB8 ZNF467 GLI1 GPR153 LRRC1 MAGEC3 CSNK1G2 ARL4C ACSF2 ACSS2 NOVA2 RNASE12 PHACTR3 HMGN5 CYTH1 PLCE1
TUFT1 C1orf198 PFKL AJUBA BAIAP2L1 SSC4D SGCE EMP2 DHRS13 ACCS DHCR24 TGFA NID1 PCBD2 SLITRK6 KIF18B PARP12 SAPCD2 TSGA13 ZNF564 BTN3A2 MYO10 PLXND1 ITM2C IL2RB
CTIF PTK7 SPARC CCNG2 RNF150 SVIL ELFN1 SH3BGRL MINDY4 PCDHB5 NLRC5 PRCP TRANK1 FAM111A GLP1R HPS4 RAB15 PLCG1 DDR1 ABCB4 TP73 SLC25A13 SERPINA5 HELZ2 BRME1
MMP24 TCIRG1 HOXC6 ASF1B THNSL2 TMEM229B CRELD1 DNASE2 CSDC2 INSR APOL6 SREBF2 DIXDC1 FAM114A1 ERAP1 TPM1 NAP1L3 SERPING1 IFIH1 LOXL4 ADD3 IFIT1 PADI3 TRIM68 UNC119
FADS2 RUMY1 GNG7 ZNF217 ROGDI LMBR1L EDIL3 BCL2L11 HOXB13 CALD1 LRIG1 PTN POLR1A CABIN1 ASTN1 IFI44L PRR29 NAB1 ENPP5 ANO2 SLC29A4 LYPD5 WTIP MATN2 SYT12
CBX2 TMCC1 FKBP9 LUM C1R PDXK THY1 PCDHB15 ZNF283 MEX3D DKK3 PARP10 MCTP2 DENND2B GPR161 FOXO6 CXADR SORL1 COL5A1 KIF20A PLA2G6 LMNTD2 EEFSEC SYNGR3 KDELR3
SLC18B1 STK39 FAM110C ATF7IP HS3ST6 JAKMIP2 SHROOM3 PCOLCE OGDHL NEO1 C1RL SPATA20 MEGF9 TGFB2 HHAT JAK3 PDZD4 SEMA3E KRT17 CLPTM1L SLC48A1 GNAO1 APLP1 SEPTIN6 CDH12
ROBO1 CCL4 TGFBI TNS2 HDAC6 MYORG WDR54 CELA2B GPRASP1 BMP5 SLC16A3 P4HA2 STAT1 B4GALNT3 PMEPA1 PLAC8 SLC37A1 P3H2 ARHGAP42 SLC44A3 ARHGEF28 ADGRD1 ATP9A PLSCR4 MUSK
TCF19 FHIP1A ARMCX2 PLEKHG4B SESN3 GPR156 LTBP3 UBA7 COLGALT1 SEMA3B PRKCH MEIS3 OTOG UGT3A2 CHRFAM7A PNRC1 TUBA1A TNNI3 HERC6 CLTCL1 RAB26 SDC4 ANO5 GLIPR2 BTBD2
CCDC24 SERPINA1 GRAMD1C DAAM2 SLC29A2 PCDHB12 GAS6 LONP1 DGLUCY IER5L TIPE1 SBK1 GLI4 GSN MARCHF9 COL11A1 HSP90B1 PBX2 FXYD6-FXYD2 IFI27 HLA-C GNAZ PMP22 ADAR PRSS12
ADAMTSL5 IRF2BPL SPTB SCGB1D1 DMKN PLEKHA4 MVD NUAK1 NHSL3 FOSL2 PCDHA11 CGREF1 LFNG PYGO2 KCND1 SAA2 SAMD14 NANOS2 HR SDK1 NTM CTSF NNMT CTSV IL10RB
ARSJ H1-0 GRID2IP SIX5 LAMB1 SLC40A1 ALDH3A2 CDH18 ARSI ABI2 FRRS1 RIC1 PDLIM1 PBX1 TXNDC12 EFNA4 COL18A1 HOXD10 SLC12A7 SLC27A6 OLFM1 CCL2 CLSTN3 CASP10 PDGFB
SLC67A1 PRUNE2 SDC3 RMI2 MYO18A NOXA1 PLSCR1 MAF TOGARAM2 LOXL1 MRC2 DDAH2 ITGB2 IGFBPL1 MOGAT3 ARLN TMEM44 AGBL4 COL3A1 GBP1 TENM2 E2F2 CLSTN2 GLI2 PTCH1
LMO7 NKX2-1 SMIM29 DHCR7 MAP3K6 FOXS1 IRX4 ALDOC DDIT4 OAS1 TLCD2 WSB1 IRF9 BCAM UBTF CYP51A1 GUSB DENND11 FRMD5 UTRN CFAP418 LPAR5 LRRC3 CYP24A1 TRIM22
SHMT1 CACNA1G LZTS2 H6PD INHA SH3D19 HIF3A MYOF HAPLN1 RASAL1 CELSR2 CYBC1 BACE2 FGD2 BTN3A1 TRIM14 GM2A ERBB2 ZNF345 MXD3 YEATS2 CACNA1H ARPP21 TIMP2 SERTAD4
JPH3 CYTH3 CD8B2 SLC22A17 PKDCC DACH1 SOCS3 C1QL4 SLC2A10 DEPDC1B ZNF395 RTN2 ALOX5 SCARA3 LLGL2 GYG2 CIB2 SCD C2CD4C FKBP7 KRT7 MATN3 CCDC85A PDGFRB LRRC15
DIPK1B ACSS3 NPC2 EFHD2 IKZF2 BASP1 SMOX TRAF5 MAGED2 SCD5 ABCG1 COL1A1 MYLK SDC2 TRIM29 CCDC80 C1QTNF2 FSTL1 TP53 ERBB3 PIANP MKRN1 FZD2 UBE2L6 UCN2
GSDMD P4HTM NOL4L NDE1 ANGPTL2 TRO TLR3 KCNB1 ACSBG2 SV2A DBNDD1 SERPINF1 CAVIN2 RHBDF2 ITGBL1 IGF2BP1 CTSZ IFI6 FASN CD82 FZD4 TMCO4 CARD10 TBC1D2B TRIM21
STARD9 SAMD9L ALDH7A1 USH1C EIF2AK2 MMAB ORAI3 NTN1 IFIT3 SLC25A23 TNFAIP2 PLCXD1 KANK2 CACNG7 ZC3H7B INAVA PDIA4 SOD3 PLAT SYT17 CALCRL IER3 ADAMTS15 OLFML3 MTMR4
CHRD MAGED1 CADM3 SLITRK2 L1CAM BCL3 MARCHF8 PFKFB4 ITIH6 MAN2B2 PTPRA OPTN SPC24 SEPTIN12 B4GALNT4 DHRS2 APOL3 GPR162 COL5A2 NEDD9 OAS3 CMPK2 PRICKLE1 GPNMB OGFOD3
CTDSP2 TK2 MYCBP2 STK32A SCEL NYNRIN MMP9 PTPRS PLAC1 ST8SIA4 GLI3 AIF1L EHHADH OAS2 MSRB3 PSMB9 HPSE NT5E MCOLN3 C3orf62 ALDH1A3 SH2D3C JPH4 PDK3 DOCK1
ADCY9 RASGRF1 WDR6 TOB2 RABGAP1L MCM6 PDIA6 SAMD9 BMP1 TCAF1 DDR2 TFEC ILDR2 PTPN18 YPEL3 EMILIN3 PLEKHB1 MSH6 TXNRD2 NIPSNAP1 SCARB2 PCYT2 GANAB COL4A2 UBD
CGN CDO1 AMOT MXD4 PALM SMAD3 ARVCF SRGAP2 CYFIP2 RUNX2 RCAN3 SH2D3A LPCAT3 ALDH3B1 APBB2 CYS1 CLSPN KCNK2 CA9 ABCC12 LRP5 SUN2 IFI44 DTX3L TMEM45A
DCST1 USP18 CNTNAP1 LSR KREMEN1 SLC44A2 NELL2 MACROD1 FBLN1 P4HA1 KLF13 PCYOX1 NOD1 PHF21A GGT7 AGAP2 IRF1 PYGL GRID2 LRRC4B NISCH APOL1 PARP9 PLPP6 DIRAS1
SCN1B PIK3IP1 ITGAV TMSB4X INSIG1 PACS2 SORBS1 CACNB3 SQLE C1QL1 GSTM4 ANTXR1 FAM168A SSH1 PTPRN2 KCNA6 DENND2A SNN SRR TP53I11 TTYH3 CREB3L2 CD34 MS4A12 IGF1R
LMTK3 FLT4 ADAMTS13 DNAJC4 ZMYM3 MS4A1 PALLD CXXC4 LRRC4C SHFL GPC6 C1QTNF1 COL9A2 NF2 INPP5D TINAGL1 IL11RA SMAD7 SEPTIN5 PBXIP1 IGFBP7 CDK18 OR10Z1 JUP MYO1D
ZCCHC24 MACROH2A2 RTN4R SLC22A5 CXCL16 SLCO2A1 PRAMEF18 PTGIS CNPY4 BST2 NCAPD2 PHLDB2 TAPBP AGFG2 FECH BMPR2 FZD1 MOV10 SMAD6 ABCC3 PPFIA4 RRAS PNMA2 FGD1 STING1
PTGFRN ZNF608 PADI2 ASS1 GALNT15 SREBF1 KCTD11 TNNT1 COL4A1 SEZ6L2 WNT5B SNX7 ZNF600 SYNGR1 CCDC102A CPE LMBR1 RHOBTB1 GNPTAB HMGCS1 PDIA3 C3 HEYL AOPEP SEC14L2
TNNT2 MTUS1 ANXA8L1 ZMYND15 JPH2 MCM4 GALNT10 VANGL2 SYNPO CPA4 PPIC ENPEP EPOP ICAM1 OS9 PTPRU EPS8L2 ZKSCAN2 AMIGO2 HSD11B1L NTN4 PRRT2 IFT140 GLYAT SLC18A2
PLCB3 BTBD8 TRIB2 ABAT CORO7-PAM16 BTN3A3 OCLN LAMA5 C5orf46 ANKRD33B CAMK2A TMEM178B COL22A1 ADGRB2 PRR36 MLLT6 POU3F3 DOC2A PARP14 SEMA6B PLEKHH3 SEMA3G SGPL1 HSF2BP ABR
LGALS3BP PHLDB1 GKN1 NPTXR CERCAM PLA2R1 FLOT2 KRT80 AGPAT4 SCAMP5 STXBP2 VGLL4 SORT1 ADAM11 FAHD2B CNTRL SAMHD1 RAB11FIP1 EFNA1 AGAP5 PPP1R14A NRBP2 FOXN3 SYCP2L RHBDL2
ABLIM1 RIPOR2 POU2F2 SYTL2 DCHS2 TNS3 COBL TLE2 PARD3B SOAT2 LMNB1 LHX4
